Gene list: Lipoic acid_HS-578T
Species: Homo sapiens
Database: Harmonizome dataset Tahoe Therapeutics Tahoe 100M Perturbation Atlas
Description: Lipoic acid perturbation in HS-578T cell line (Tahoe Therapeutics)
Set type: drug perturbation
Association: gene-drug perturbation associations by differential expression of gene following drug perturbation
Measurement: gene expression by RNA-seq

Increased expression (100):
- CADM1 (cell adhesion molecule 1)
- HIPK2 (homeodomain interacting protein kinase 2)
- FN1 (fibronectin 1)
- UBR5 (ubiquitin protein ligase E3 component n-recognin 5)
- VEGFA (vascular endothelial growth factor A)
- CAMTA1 (calmodulin binding transcription activator 1)
- SLC7A2 (solute carrier family 7 member 2)
- RBM39 (RNA binding motif protein 39)
- EPS8 (EGFR pathway substrate 8, signaling adaptor)
- NAV2 (neuron navigator 2)
- TRIO (trio Rho guanine nucleotide exchange factor)
- HSPA5 (heat shock protein family A (Hsp70) member 5)
- ESYT2 (extended synaptotagmin 2)
- HSP90B1 (heat shock protein 90 beta family member 1)
- HIVEP2 (HIVEP zinc finger 2)
- SPTBN1 (spectrin beta, non-erythrocytic 1)
- QKI (QKI, KH domain containing RNA binding)
- ERO1A (endoplasmic reticulum oxidoreductase 1 alpha)
- EGFR (epidermal growth factor receptor)
- ITGA5 (integrin subunit alpha 5)
- MYH9 (myosin heavy chain 9)
- HYOU1 (hypoxia up-regulated 1)
- RERE (arginine-glutamic acid dipeptide repeats)
- ADAM17 (ADAM metallopeptidase domain 17)
- PTK2 (protein tyrosine kinase 2)
- FAM13A (family with sequence similarity 13 member A)
- NDRG1 (N-myc downstream regulated 1)
- SMAD3 (SMAD family member 3)
- RNF145 (ring finger protein 145)
- SPAG9 (sperm associated antigen 9)
- PPP2R2A (protein phosphatase 2 regulatory subunit Balpha)
- ZNF292 (zinc finger protein 292)
- ROBO1 (roundabout guidance receptor 1)
- KDM3A (lysine demethylase 3A)
- WSB1 (WD repeat and SOCS box containing 1)
- TRAM2 (translocation associated membrane protein 2)
- RBFOX2 (RNA binding fox-1 homolog 2)
- OSBPL9 (oxysterol binding protein like 9)
- ZFAND3 (zinc finger AN1-type containing 3)
- HIP1 (huntingtin interacting protein 1)
- HDAC9 (histone deacetylase 9)
- MARCHF6 (membrane associated ring-CH-type finger 6)
- ADAM9 (ADAM metallopeptidase domain 9)
- DYRK1A (dual specificity tyrosine phosphorylation regulated kinase 1A)
- MRTFA (myocardin related transcription factor A)
- KHDRBS3 (KH RNA binding domain containing, signal transduction associated 3)
- NFE2L1 (NFE2 like bZIP transcription factor 1)
- LHFPL2 (LHFPL tetraspan subfamily member 2)
- TNS1 (tensin 1)
- PDE8A (phosphodiesterase 8A)
- PDIA3 (protein disulfide isomerase family A member 3)
- HNRNPU (heterogeneous nuclear ribonucleoprotein U)
- HOOK2 (hook microtubule tethering protein 2)
- KLF7 (KLF transcription factor 7)
- CABIN1 (calcineurin binding protein 1)
- FNDC3B (fibronectin type III domain containing 3B)
- COL6A3 (collagen type VI alpha 3 chain)
- CD109 (CD109 molecule)
- RAB6A (RAB6A, member RAS oncogene family)
- HELZ (helicase with zinc finger)
- ANKRD11 (ankyrin repeat domain 11)
- NT5DC3 (5'-nucleotidase domain containing 3)
- SEPTIN9 (septin 9)
- KIF13A (kinesin family member 13A)
- OGA (O-GlcNAcase)
- PPME1 (protein phosphatase methylesterase 1)
- KMT2E (lysine methyltransferase 2E (inactive))
- ASAP1 (ArfGAP with SH3 domain, ankyrin repeat and PH domain 1)
- USP3 (ubiquitin specific peptidase 3)
- EEF1A1 (eukaryotic translation elongation factor 1 alpha 1)
- ZEB2 (zinc finger E-box binding homeobox 2)
- UBA6 (ubiquitin like modifier activating enzyme 6)
- CTBP2 (C-terminal binding protein 2)
- MACF1 (microtubule actin crosslinking factor 1)
- HSPA9 (heat shock protein family A (Hsp70) member 9)
- KMT2C (lysine methyltransferase 2C)
- NFAT5 (nuclear factor of activated T cells 5)
- ELF2 (E74 like ETS transcription factor 2)
- GRID1 (glutamate ionotropic receptor delta type subunit 1)
- XPO1 (exportin 1)
- AKT3 (AKT serine/threonine kinase 3)
- RYBP (RING1 and YY1 binding protein)
- TMF1 (TATA element modulatory factor 1)
- RNF220 (ring finger protein 220)
- SFPQ (splicing factor proline and glutamine rich)
- OXSR1 (oxidative stress responsive kinase 1)
- RLF (RLF zinc finger)
- TNIP1 (TNFAIP3 interacting protein 1)
- YEATS2 (YEATS domain containing 2)
- MYOF (myoferlin)
- FYN (FYN proto-oncogene, Src family tyrosine kinase)
- PUM2 (pumilio RNA binding family member 2)
- CCNY (cyclin Y)
- CPEB2 (cytoplasmic polyadenylation element binding protein 2)
- MAP4 (microtubule associated protein 4)
- PTPRJ (protein tyrosine phosphatase receptor type J)
- HILPDA (hypoxia inducible lipid droplet associated)
- SLC2A1 (solute carrier family 2 member 1)
- AMOTL1 (angiomotin like 1)
- PARP8 (poly(ADP-ribose) polymerase family member 8)

Decreased expression (100):
- VIM (vimentin)
- GAPDH (glyceraldehyde-3-phosphate dehydrogenase)
- COL1A1 (collagen type I alpha 1 chain)
- SPARC (secreted protein acidic and cysteine rich)
- COL1A2 (collagen type I alpha 2 chain)
- TMSB10 (thymosin beta 10)
- STC1 (stanniocalcin 1)
- SERPINE1 (serpin family E member 1)
- MT2A (metallothionein 2A)
- CXCL8 (C-X-C motif chemokine ligand 8)
- TIMP3 (TIMP metallopeptidase inhibitor 3)
- IGFBP3 (insulin like growth factor binding protein 3)
- CDH13 (cadherin 13)
- TPM4 (tropomyosin 4)
- NKAIN3 (sodium/potassium transporting ATPase interacting 3)
- TMEM158 (transmembrane protein 158)
- VCAN (versican)
- EXT1 (exostosin glycosyltransferase 1)
- FBN1 (fibrillin 1)
- INHBA (inhibin subunit beta A)
- IER3 (immediate early response 3)
- TM4SF1 (transmembrane 4 L six family member 1)
- ENO1 (enolase 1)
- LIMS1 (LIM zinc finger domain containing 1)
- ACTG1 (actin gamma 1)
- CD44 (CD44 molecule (IN blood group))
- TGFBI (transforming growth factor beta induced)
- SERPINE2 (serpin family E member 2)
- IL6 (interleukin 6)
- ASPH (aspartate beta-hydroxylase)
- F3 (coagulation factor III, tissue factor)
- PSD3 (pleckstrin and Sec7 domain containing 3)
- CALD1 (caldesmon 1)
- VCL (vinculin)
- DPYD (dihydropyrimidine dehydrogenase)
- ZBTB20 (zinc finger and BTB domain containing 20)
- ADAMTS6 (ADAM metallopeptidase with thrombospondin type 1 motif 6)
- IGFBP7 (insulin like growth factor binding protein 7)
- MAP1B (microtubule associated protein 1B)
- DCBLD2 (discoidin, CUB and LCCL domain containing 2)
- SEMA5A (semaphorin 5A)
- CLMP (CXADR like cell adhesion molecule)
- RPS8 (ribosomal protein S8)
- SLC5A3 (solute carrier family 5 member 3)
- LGALS1 (galectin 1)
- HLA-B (major histocompatibility complex, class I, B)
- CALR (calreticulin)
- LDHA (lactate dehydrogenase A)
- S100A6 (S100 calcium binding protein A6)
- TMSB4X (thymosin beta 4 X-linked)
- PTGS2 (prostaglandin-endoperoxide synthase 2)
- GLIS3 (GLIS family zinc finger 3)
- ST3GAL1 (ST3 beta-galactoside alpha-2,3-sialyltransferase 1)
- TIMP1 (TIMP metallopeptidase inhibitor 1)
- TPT1 (tumor protein, translationally-controlled 1)
- EIF1 (eukaryotic translation initiation factor 1)
- S100A9 (S100 calcium binding protein A9)
- PALLD (palladin, cytoskeletal associated protein)
- PHLDA1 (pleckstrin homology like domain family A member 1)
- TRPS1 (transcriptional repressor GATA binding 1)
- RPL35A (ribosomal protein L35a)
- FTL (ferritin light chain)
- NAV1 (neuron navigator 1)
- OSMR (oncostatin M receptor)
- EGR1 (early growth response 1)
- ZC3HAV1 (zinc finger CCCH-type containing, antiviral 1)
- IFI6 (interferon alpha inducible protein 6)
- CALU (calumenin)
- EDIL3 (EGF like and discoidin domains 3)
- RPS6 (ribosomal protein S6)
- B2M (beta-2-microglobulin)
- CALM1 (calmodulin 1)
- ARL4C (ARF like GTPase 4C)
- RPL30 (ribosomal protein L30)
- ARFGAP3 (ARF GTPase activating protein 3)
- RACK1 (receptor for activated C kinase 1)
- CLIC4 (CLIC family member 4)
- TPM1 (tropomyosin 1)
- HYCC1 (hyccin PI4KA lipid kinase complex subunit 1)
- PDE3A (phosphodiesterase 3A)
- RPLP0 (ribosomal protein lateral stalk subunit P0)
- LOC112694756 (uncharaterized LOC112694756)
- ABI3BP (ABI family member 3 binding protein)
- POTEF (POTE ankyrin domain family member F)
- LMO4 (LIM domain only 4)
- PTPN12 (protein tyrosine phosphatase non-receptor type 12)
- CAP1 (cyclase associated actin cytoskeleton regulatory protein 1)
- NALF1 (NALCN channel auxiliary factor 1)
- TPI1 (triosephosphate isomerase 1)
- RPL8 (ribosomal protein L8)
- RPS3 (ribosomal protein S3)
- RABGEF1 (RAB guanine nucleotide exchange factor 1)
- RPL26 (ribosomal protein L26)
- LOXL2 (lysyl oxidase like 2)
- SLC24A3 (solute carrier family 24 member 3)
- CTSB (cathepsin B)
- ADAM12 (ADAM metallopeptidase domain 12)
- VDAC1 (voltage dependent anion channel 1)
- PAPPA (pappalysin 1)
- RPL19 (ribosomal protein L19)
